Organism: Homo sapiens
Source: Enrichr library LINCS L1000 Chem Pert
Set type: genes differentially expressed after treatment with a drug or compound
Resource: https://clue.io/

Up-regulated or higher (32):
- AMIGO2 (adhesion molecule with Ig like domain 2)
- ANOS1 (anosmin 1)
- AQP1 (aquaporin 1 (Colton blood group))
- CD44 (CD44 molecule (IN blood group))
- CDH1 (cadherin 1)
- CHST2 (carbohydrate sulfotransferase 2)
- DCN (decorin)
- DEPTOR (DEP domain containing MTOR interacting protein)
- EEF1A2 (eukaryotic translation elongation factor 1 alpha 2)
- GULP1 (GULP PTB domain containing engulfment adaptor 1)
- HES1 (hes family bHLH transcription factor 1)
- LGALS3BP (galectin 3 binding protein)
- LUM (lumican)
- N4BP2L2 (NEDD4 binding protein 2 like 2)
- NDRG1 (N-myc downstream regulated 1)
- NEAT1 (nuclear paraspeckle assembly transcript 1)
- NID1 (nidogen 1)
- OBSL1 (obscurin like cytoskeletal adaptor 1)
- PLAT (plasminogen activator, tissue type)
- PROM1 (prominin 1)
- RBP1 (retinol binding protein 1)
- SCD5 (stearoyl-CoA desaturase 5)
- SGK1 (serum/glucocorticoid regulated kinase 1)
- SLC26A2 (solute carrier family 26 member 2)
- SLC4A4 (solute carrier family 4 member 4)
- ST18 (ST18 C2H2C-type zinc finger transcription factor)
- STC1 (stanniocalcin 1)
- SYNE2 (spectrin repeat containing nuclear envelope protein 2)
- THBS2 (thrombospondin 2)
- TRIB2 (tribbles pseudokinase 2)
- TSPAN8 (tetraspanin 8)
- VEGFA (vascular endothelial growth factor A)

Down-regulated or lower (18):
CRABP2 CSTA CXCR4 ECHDC3 EGR1 GRB14 HLA-DRA HMGCS2 IFI16 KRT15 MMP9 PLCB1 PSPH SCGB2A2 SPINK5 STK10 USP6NL VAV3

Gene set: LJP006 PC3 24H-PF-562271-0.37
